Gene set: Origins Consequences Upf1 Adenosquamous GSE163517 1
Species: Homo sapiens
Database: Enrichr library RNAseq Automatic GEO Signatures Human
Study: GSE163517
Set type: genes differentially expressed between conditions of a GEO RNA-seq study

Up-regulated or higher (250):
ABHD10 ACAD9 ADCK2 ADM AGK AHCTF1 AKR7A2 ALCAM ANKHD1 APBB1 ARFIP2 ARIH2 ARL5B ARNT ASH2L ATG3 ATP2B4 ATP5F1C ATP6V0A1 ATP6V1A ATP6V1G2 ATRN BBX BEX5 BLTP1
BRK1 BRSK2 BSN BTBD10 BTD C11orf68 CACNA2D2 CALCB CALCOCO1 CARS1 CBL CCDC34 CD151 CD81 CEP70 CEP97 CHCHD4 CHID1 CIT CLDND1 CNST COMMD9 COPA COPG1 CPOX
CPT1A CRABP2 CREB3L1 CRELD1 CTH CTSD CXCL12 CXCR5 CYB5R1 DAG1 DCDC2 DEAF1 DECR1 DENND5A DHFR DHFR2 DIP2C DNAJC1 DNAJC13 DNM3 DPH6 DPM3 DSG2 DYNC1H1 DZIP3
EDIL3 EEF1A2 EIF1B EIF3F EIF3FP3 EIF3M EMC3-AS1 EXT2 FANCD2 FBN1 FBXL2 FCGRT FHIT FLNC FRAS1 FRMD4B FUT9 GATAD2B GATD1 GLB1 GLMP GNAI2 GOLGA2 GOLIM4 GON4L
GREB1 H2BC12 HECTD4 HERC2 HEXB HLA-DPA1 HLTF HUWE1 IKBKE IL17RD ILK INHBA IP6K2 IPO7 IQGAP3 ISY1 ITGA8 JUP KAT2B KCNT2 KIAA0040 KIAA1549 KIF21B LAMC1 LDHAP4
LGALS1 LPP LRFN5 LRP1 LTAP1 MACF1 MAP1B MCM10 MEF2C MGST3 MINDY1 MLLT10 MRPL17 MRPS22 MRPS27 MTX3 MYCBP2 MYD88 NAV1 NAV2 NBPF14 NDUFAF3 NDUFS2 NEBL NEK10
NET1 NF1 NIT1 NMNAT2 NMT2 NR2C2 NRN1 NSRP1 NXPE3 PBRM1 PCBP4 PCCB PCDH9 PCLO PDE1A PDE8B PDHB PDHX PDPR PHC3 PHF7 PLEKHA7 PNMA2 PRKDC PRTFDC1
PSMD13 PTPMT1 PTPN6 PWWP3B RAB7A RAMP2 RBM8A RFT1 RHOA RIPPLY3 RMP64 RPL24 RPN1 RPS13 RRM1 RRP8 SALL3 SBF2 SENP7 SERPINB6 SERPINF1 SHISA5 SLC13A3 SLC25A20 SLC25A43
SLC35A5 SLC35G2 SLC9A9 SLITRK5 SOX6 SPCS1 SPICE1 SPINK5 SPOCK3 SPTAN1 STIM1 SWAP70 SYNE2 SYPL2 TAF10 TCAF1 TCTA TEX264 TFB2M TFDP2 THRB TMEM178B TMEM41B TMEM80 TMEM9B
TMT1A TMUB1 TOLLIP TOMM70 TRMT10C TSEN15 TSG101 TSPAN4 TUBB2A UBR4 USF3 USP11 USP47 UTRN VAMP8 VPS13D XCL1 ZBTB20 ZFC3H1 ZNF501 ZNF512 ZNF672 ZNF717 ZNF85 ZZEF1

Down-regulated or lower (250):
RTTN, RIDA, DGCR8, PEX5, MFSD2A, IMP3, FASTKD2, CSRP2, CLMP, LBR, RECQL4, SHISAL1, ADARB1, HDHD2, B4GALNT3, ITPRIPL1, METTL4, LRP5L, URB2, ZNF121, CNN2, B4GALNT1, CLDN15, CXXC1, ZGLP1,
SULT1A3, CBX6, BCL2L11, TMEM50B, MYL12B, DMPK, RP11-382A20.3, FOXI3, TWSG1, CTIF, ALDH4A1, UBXN2A, TMEM64, CRTC3, CASP3, MGARP, METTL26, PSTPIP2, UNKL, HUNK, GUCY1B1, RFLNB, CNIH3, DDX39B, AFG3L2,
TGIF1, TAF1B, CRLF1, PIGN, RPL17, MBD2, TAF1C, SLC16A2, CYP4X1, ZNF8, KIF23, MMAB, ZNF107, ARK2C, NARS1, MLXIPL, ZNF239, GNG4, TUBB6, ZFPM2, FMNL3, HAL, TGM1, RAB31, CNDP2,
NAPG, TCHP, ZBTB18, GATA6, RTEL1-TNFRSF6B, PARD6G, ZNF117, SYT3, SNX19, HAUS1, ENTR1, ELMO3, SLC26A10P, DNAJA4, ANP32A, CAV1, CYP27B1, ATAD3B, BEX1, SLC16A3, CEP192, MYH14, STK26, ME2, PHF10,
ARK2N, VPS4B, PRELID3A, MIGA2, ATF5, PPP4R1, TBC1D30, GS1-393G12.13, FMR1, WASH6P, COL14A1, PIAS2, KDSR, PAXBP1, TRMU, ADCY3, PTPN2, LMAN1, KCNS1, HOXA13, YES1, SHLD2, NDUFV2, H2AJ, RABGGTB,
RP11-1212A22.4, BCS1L, TIMP1, MIDN, RALBP1, PRPS2, PTGR3, DUSP2, CLN6, IMPA2, AMH, DDX12P, GUCY1A1, TARBP1, TMX3, PDIA2, ENTREP2, HSPA1B, ZNF585B, RASGRP1, FECH, NRXN2, ISCA1, SMAD4, MYLK2,
FAM20C, SOCS6, GNAL, TICRR, YJEFN3, IER3IP1, BNC1, ZCCHC2, APCDD1, SPIRE1, SEC11C, GCFC2, CATSPERQ, ZNF813, GIGYF1, CAPN2, LINGO1, CYB5A, AFG3L1P, TCFL5, SLC35A1, ZIC3, TLE3, AGAP6, SULF2,
MIER2, ASAP2, RHBDL1, CEP76, CDK10, COQ8A, DYM, EGLN1, MUM1, GNB3, RFK, MAMDC4, WASH5P, TYMS, TRPC3, VAPA, TIMM21, CCDC150, PCDH10, CPPED1, DAB2IP, SMCHD1, SLC6A8, SOX7, SMAD2,
GOLGA6L10, TOP3B, TNFRSF11A, EFNB2, MBD1, MAPK12, RPSAP41, HOXA2, INSM1, CA2, MYL12A, PARP1, SRC, FAM3C, AEN, NETO2, SYK, THOC1, PNPLA3, FHL1, SLC66A2, SPRTN, MAN2A2, PHLPP1, NPIPA1,
RP11-22B23.1, ATP5F1A, ZNF75D, C4B, ASPHD2, MAT2A, TXNL4A, MTCL1, MIMS1, MALT1, RAB12, PCSK6, ARRDC4, KLHL17, SYBU, TARS3, DAPK1, INPP5E, CA12, ZNF875, PILRB, PRMT7, MBP, EME2, EPB41L3
